Organism: Homo sapiens
Source: Harmonizome dataset CM4AI KOLF21J CRISPRi Gene Perturbation Atlas
Set type: gene perturbation
Association: gene-gene perturbation associations by differential expression of gene A following perturbation of gene B
Measurement: gene expression by RNA-seq

Increased expression (278):
MEP1A, ATG9B, GFRA3, PKP1, SOX18, SERPINE3, SIRPB2, SH2D7, OR2AG1, NPSR1, ASPG, MFAP4, LYNX1, ADRB2, DNASE1L2, NTRK1, GJA9, SIX1, TMPRSS11E, NOTO, PARP3, DNAJC5G, CHRND, NIPSNAP3B, HPCAL4,
CABP4, TEX13B, SLC39A5, FAM221B, CSNK2A3, CRYAA, MYL7, TPPP, ITIH6, PRDM1, NWD2, FAM9A, ARSH, ALDH8A1, LEP, NKD2, CYP27B1, THSD1, GNAT2, RPL3L, TMEM79, SLC28A2, CELA1, RLN1, CRIP1,
SMPX, SYCE3, FOXJ1, MMP20, MMP21, TPRX1, LOC124905976, NFIX, MCHR2, MYH8, TMIGD1, KRT86, C9orf43, LMNTD2, PIRT, NHLH1, SHROOM1, TTR, ZNF441, STYXL2, CFAP65, FAM90A11, CIMIP2A, PPIAL4H, NHERF4,
MINDY4B, CPHXL, H2BW1, KASH5, DNAAF8, ANKRD40CL, PLAAT2, GPRASP3, MAGIX, F5, SIM2, UROC1, GAPDHS, IRF5, MAGEB3, TFPI, TLE6, RHOXF2, GDA, OASL, TMEM229B, LBHD1, OR2A12, IL6, LEKR1,
LTF, WNT9B, LRRC73, FRK, DDTL, ADIG, SCART1, PRR4, C1QTNF1, SLC9A3, MC1R, RAET1E, CYSRT1, ACKR1, CXCR6, NOX3, PCP2, LCN2, RNASE11, TPSB2, SLC6A13, MAB21L3, IRGM, CCDC27, ENTPD3,
AQP7, CERKL, RNF112, LIMS2, DNAJC28, PRSS55, OR1B1, HS3ST1, APOB, VAX2, PCDHGB7, PDCL2, LRRC43, PHLDA2, BCO1, COMP, LHX2, RGS8, CSDC2, NXF2B, LGALS12, NKX6-3, KCNA5, ADAM18, ADAM12,
C10orf105, CXorf58, CA5A, HTR1B, ZC3H12D, PCDH12, RGCC, HOPX, ZCCHC12, CATIP, IGF1, KLK5, SVOP, TBX1, CEL, TRHR, FBXO15, NUTM2G, APOL6, PM20D1, OXER1, TCN1, ITPKA, PGM5, PRAP1,
ASAH2, EPN3, TAS2R43, ADAM29, KCNH3, COL12A1, BPIFC, OR5A1, AMER3, TMEM184A, RHOJ, PPP1R3G, R3HDML, POTEF, NLRP6, ZNF396, SLC38A11, ZNF841, CDK15, STAR, APOL2, ANO10, NUDCD3, CHST15, IFI30,
RPL35, PGP, NDNF, CALY, CCDC177, HBEGF, H2AC21, MIER1, PARP1, SPRED1, PCMT1, ZNF182, H3C8, EML4, NAA20, CACNA1C, FBXO8, C2, TRAPPC9, CXXC1, PPP2R3A, MTHFS, SULF1, SORBS1, KIAA0825,
LSR, DCAF4L1, WBP11, PEDS1, TMEM14B, PLCG2, STAT1, LCTL, KDR, NFRKB, NXPH1, USP47, STAG1, MARCHF8, KCTD8, SH3BP4, FSTL1, ANAPC11, KIF27, DNAAF5, AP1AR, RIC1, ANTKMT, UTP20, COPS6,
UBE2L3, ADAMTSL1, VPS39, ZNF829, LEFTY1, NECAP2, RPL18, PGAP6, NDUFAF2, BCL2L11, ARMC8, HDGFL3, PCCA, NEMP1, ACOT11, CABLES1, GFRA2, PTCHD4, PDE8B, EFCAB10, DUSP15, USP25, ASPHD2, DCTN6, TGFBR1,
DYNLT2B, LCA5, KIAA1143

Decreased expression (132):
SUMO4, LRRC39, VPS9D1, PBXIP1, CRYAB, GEMIN8, NPIPB8, TNS2, RAD21L1, FSTL3, NACAD, NFAM1, CNTN5, MPZL3, C17orf107, GDNF, NLRP1, MS4A12, INHBE, FBLN7, SUSD2, MROH6, NCCRP1, OR2A7, COX7A1,
UPP2, ZNF436, PCDHA9, LGR5, FGF4, ACMSD, HSH2D, GPR34, H4C2, ALPG, DCDC2B, AOC2, CITED1, RPGRIP1, ACTL6B, KAZALD1, IL21R, LETM2, GIPR, RUMY3, CADM3, CRTAC1, MANSC1, ETFRF1, LIN7A,
MRPS27, BOLA1, RHEBL1, CATSPERB, FAHD2B, CDC42BPG, TMED7, CD99L2, ERCC1, RGMA, PPP1R9A, ABCF2, CYP46A1, PSMD6, EML5, GMPR, CEACAM19, ZNF517, RUMY2, C4orf51, H3C6, CCDC160, TCERG1, TBK1, MREG,
CCDC50, TMX2, GLRX3, NOMO1, TRIM69, TXNDC16, TCIRG1, AFAP1L2, ABLIM2, NABP1, LOC112694756, ADCY7, NPIPB2, LRRC27, RGS20, AAR2, CREB3, TMEM201, NCK2, ARL5B, FZD6, POLDIP2, CCDC174, RBPMS2, HSPA12B,
UNC5A, DGKA, ATP12A, APOBEC3B, ADGRB1, NUFIP1, CTBP2, SPCS1, AP3B1, DEPDC1B, ENTPD1, CDC42, COL28A1, HLA-F, CDCA8, LRRC8E, GALT, RHPN2, ZBTB49, DGKZ, PDGFRB, RTN1, DOCK4, RC3H2, AGPS,
TRIB2, MRPL50, NCEH1, ADAM17, TRIM65, TUBGCP2, CBLC

Gene set: OIP5
Opa interacting protein 5.  (NCBI Entrez Gene Database, 11339)
